Organism: Homo sapiens
Source: Enrichr library LINCS L1000 Chem Pert
Set type: genes differentially expressed after treatment with a drug or compound
Resource: https://clue.io/

Up-regulated or higher (61):
HAVCR1, ZNF787, GPC4, CASC3, BATF, CCR9, RETREG2, BTN3A2, CEP97, USP6NL, CHD3, ACSBG1, GNAT1, PYGL, G3BP1, EDAR, CDV3, CCKBR, MAVS, CASP10, ASB4, CLPX, ZNHIT6, ZSCAN12, DSP,
HAX1, CDC42BPA, COPZ2, FRMPD1, EP400, PSRC1, ZNHIT2, PDE4DIP, CD4, PPP1R17, NAXD, ZNF79, DSG2, ARAP2, KCNK7, ABCB6, HSPA13, IL6ST, ZSCAN16, KLF3-AS1, NRAS, ZNF783, BCL2, IL27RA, FTSJ1,
FAM149B1, ASMT, NOTCH1, NOLC1, ELK4, ETHE1, NPM1, CAMK2G, TLK1, EPS15, ZNHIT3

Down-regulated or lower (77):
- AAK1 (AP2 associated kinase 1)
- ABHD5 (abhydrolase domain containing 5, lysophosphatidic acid acyltransferase)
- ADARB1 (adenosine deaminase RNA specific B1)
- ADD3 (adducin 3)
- ALDH18A1 (aldehyde dehydrogenase 18 family member A1)
- ALOX5AP (arachidonate 5-lipoxygenase activating protein)
- AOX1 (aldehyde oxidase 1)
- APIP (APAF1 interacting protein)
- APOE (apolipoprotein E)
- ASS1 (argininosuccinate synthase 1)
- ATN1 (atrophin 1)
- ATP2A3 (ATPase sarcoplasmic/endoplasmic reticulum Ca2+ transporting 3)
- ATP6V0A2 (ATPase H+ transporting V0 subunit a2)
- ATP6V0C (ATPase H+ transporting V0 subunit c)
- AURKA (aurora kinase A)
- BCAT1 (branched chain amino acid transaminase 1)
- BIN3 (bridging integrator 3)
- C2CD2 (C2 calcium dependent domain containing 2)
- CCDC81 (coiled-coil domain containing 81)
- CDKN2A (cyclin dependent kinase inhibitor 2A)
- CFAP68 (cilia and flagella associated protein 68)
- COL4A3 (collagen type IV alpha 3 chain)
- COPZ1 (coat protein complex I subunit zeta 1)
- CORO1A (coronin 1A)
- CYP3A43 (cytochrome P450 family 3 subfamily A member 43)
- DCAF11 (DDB1 and CUL4 associated factor 11)
- DHRS12 (dehydrogenase/reductase 12)
- DKFZP434A062 (uncharacterized LOC26102)
- DNTTIP2 (deoxynucleotidyltransferase terminal interacting protein 2)
- EIF4B (eukaryotic translation initiation factor 4B)
- EPS8 (EGFR pathway substrate 8, signaling adaptor)
- FAM120A (family with sequence similarity 120 member A)
- FUBP1 (far upstream element binding protein 1)
- GNAS (GNAS complex locus)
- GRK6 (G protein-coupled receptor kinase 6)
- GUF1 (GTP binding elongation factor GUF1)
- GYS1 (glycogen synthase 1)
- H2AC11 (H2A clustered histone 11)
- HIC2 (HIC ZBTB transcriptional repressor 2)
- HTR5A (5-hydroxytryptamine receptor 5A)
- HUNK (hormonally up-regulated Neu-associated kinase)
- HUS1 (HUS1 checkpoint clamp component)
- ITGB3 (integrin subunit beta 3)
- ITPR1 (inositol 1,4,5-trisphosphate receptor type 1)
- JPT2 (Jupiter microtubule associated homolog 2)
- KARS1 (lysyl-tRNA synthetase 1)
- KDM4B (lysine demethylase 4B)
- KRIT1 (KRIT1 ankyrin repeat containing)
- LAMB4 (laminin subunit beta 4)
- LDLRAP1 (low density lipoprotein receptor adaptor protein 1)
- MRPL24 (mitochondrial ribosomal protein L24)
- NALF2 (NALCN channel auxiliary factor 2)
- NPAS1 (neuronal PAS domain protein 1)
- NPBWR2 (neuropeptides B and W receptor 2)
- NPEPL1 (aminopeptidase like 1)
- NR0B2 (nuclear receptor subfamily 0 group B member 2)
- NR2F6 (nuclear receptor subfamily 2 group F member 6)
- NRXN3 (neurexin 3)
- NTRK2 (neurotrophic receptor tyrosine kinase 2)
- PHGDH (phosphoglycerate dehydrogenase)
- PKLR (pyruvate kinase L/R)
- PMP22 (peripheral myelin protein 22)
- PMPCA (peptidase, mitochondrial processing subunit alpha)
- PMS2P5 (PMS1 homolog 2, mismatch repair system component pseudogene 5)
- PNLIPRP2 (pancreatic lipase related protein 2 (gene/pseudogene))
- PTPRC (protein tyrosine phosphatase receptor type C)
- RARB (retinoic acid receptor beta)
- REEP4 (receptor accessory protein 4)
- SLC27A3 (solute carrier family 27 member 3)
- ST3GAL6 (ST3 beta-galactoside alpha-2,3-sialyltransferase 6)
- STX1A (syntaxin 1A)
- TCP10L (t-complex 10 like)
- ZKSCAN5 (zinc finger with KRAB and SCAN domains 5)
- ZMIZ1 (zinc finger MIZ-type containing 1)
- ZNF821 (zinc finger protein 821)
- ZNF83 (zinc finger protein 83)
- ZNF862 (zinc finger protein 862)

Gene set: CPC006 A673 6H-rosiglitazone hydrochloride-80.0
